Organism: Homo sapiens
Source: Harmonizome dataset CM4AI KOLF21J CRISPRi Gene Perturbation Atlas
Set type: gene perturbation
Association: gene-gene perturbation associations by differential expression of gene A following perturbation of gene B
Measurement: gene expression by RNA-seq

Increased expression (214):
ANKRD55, MOG, PADI6, LURAP1L, ATP10B, GIPR, ARGFX, CD248, HMGCLL1, LOC105378220, SUN3, PRR4, OVOL3, TMEM171, GRIN3A, RAMP1, TNFRSF6B, TM4SF19, CD1D, MFSD6L, DCST2, ADAP1, LYVE1, TRIM74, PCDHB6,
TNFSF13, SLC30A2, NME5, SCNN1G, GPR151, ARHGAP36, ADTRP, SHC2, UNC13C, HES7, CCL5, RFPL2, GPR101, FAM216B, ATOH7, TAS2R19, PRDM12, HLA-DPA1, KCNMB1, ITIH6, NMUR2, S100A2, GMNC, BRINP3, PTGFR,
GCKR, BSX, PRODH, MS4A18, OR2AJ1, CPB2, FABP12, EMCN, LITAFD, PNLIPRP1, ELOVL3, FMO1, FOXN4, SLC2A7, MYZAP, MYEOV, GPR37L1, HTR3E, ALX4, PLPP4, IRF2-DT, DUSP13B, NHERF4, MYMK, PEAK3,
ERFE, CPLANE2, CCDC187, AJM1, TRPA1, SDR16C5, PARP3, C1orf53, TP73, ZSCAN5B, GPR162, ADGRE3, IZUMO3, IGFL3, TSGA13, ABCC9, ARL5C, NOP10, SPDYC, C1QTNF9, SCRT1, ZIC4, NPIPB9, AXDND1, FAM43B,
CLDN5, GLUD2, AGXT2, TTLL10, EDN3, KLHL6, CAMK2A, GOLGA6C, TAF7L, CCDC27, APBB1IP, CLIC5, TFAP2E, PMP2, PDCD1, ZMYND15, CHRFAM7A, PLA2G4E, KRT15, ERMN, TBPL2, ZP2, IL1B, P2RX1, RBBP8NL,
LGALS12, C1orf105, TSPAN19, FAIM2, SERPINB8, CASQ2, GALNTL6, MOBP, GPHA2, OTOP3, CHRNA1, ZC3H11D, HLA-DQA1, CHIT1, ZGLP1, NLRP14, ZNF750, DLX2, OR52N5, DDX53, PPP1R36, SDSL, ADRA1B, CLCNKB, TMEM215,
CIB4, EPN3, LCP2, MZB1, GGN, FAM161B, TRAF1, R3HDML, RDH16, PITX2, NEUROD4, ASCL3, KIF12, APOL6, MMP7, MAEL, POTEF, TBC1D26, STMND1, CELA2B, DAND5, WBP2NL, RND2, QRFPR, GPR183,
FBXO42, LIN37, HYAL3, ADAM11, GNAO1, ZNF695, PEX11B, TEX46, AMMECR1, INSM1, ATF4, KCNK6, NPY, ALKBH3, LTO1, FBN2, GZF1, LIN7B, COPS5, NDC80, BLOC1S6, CNN2, FANCE, FMO5, MCTP1,
LYPD1, FNTA, SH2D3C, SLC35B2, HAUS2, SLC26A2, RBBP6, TNFRSF21, GALNT18, DLG3, TMEM116, NCBP3, RGS10, MTARC2

Decreased expression (108):
MAMSTR, NICN1, BATF3, MAP6D1, LPAR6, TGFBR3L, CCR10, SLC4A3, SPMAP2L, GOLGA6L4, LDHAL6A, RUFY4, ZMYND12, SLC22A25, USP50, PDE6G, SFTPD, SULT1A2, PAX5, PCDHB9, SGCG, DYRK4, RASGRF1, SLC26A3, VWA5B1,
ANGPTL4, CXCR2, PDE1B, LRRK2, EPHA10, PLD6, HPCA, TAFA1, ACSS1, TMT1B, C17orf114, SNAP91, IL19, IL18, NOXA1, CLC, ESR1, ADGRA2, SPA17, LCN2, ATP6V1G2, CBX8, FAM209A, LRRC51, IGFBPL1,
ATP2A1, PAAF1, GSTM4, EYA2, FOXO6, TTLL7, GCC1, FAM199X, HAUS5, VGF, ELL, ZNF626, MSRB2, RHBDF1, ZNF880, CRYAB, MYT1L, ABHD13, CSRNP2, ZMYM3, LIPI, RNF113A, STX17, ZBTB49, TRIM66,
DGKZ, DICER1, DEPDC4, TPRG1, H2BC26, IGSF23, ARMCX4, SLC22A4, EFNB2, ZNF543, KLHL26, ZNF532, AAGAB, C19orf81, PTRH1, TMEM132B, MPP7, DRAM1, NAA38, DCP1A, CLIP2, TRDMT1, P2RY1, S100A13, SPDYE16,
RBM39, ZBTB35, OGDHL, PHEX, AP1M2, TTC23, ZNF215, CAPS2

Gene list: P2RY2
purinergic receptor P2Y, G-protein coupled, 2. The product of this gene belongs to the family of P2 receptors, which is activated by extracellular nucleotides and subdivided into P2X ligand-gated ion channels and P2Y G-protein coupled receptors. This family has several receptor subtypes with different pharmacological selectivity, which overlaps in some cases, for various adenosine and uridine nucleotides. This receptor, found on many cell types, is activated by ATP and UTP and is reported to be overexpressed on some cancer cell types. It is involved in many cellular functions, such as proliferation, apoptosis and inflammation. Three transcript variants encoding the same protein have been identified for this gene. [provided by RefSeq, Mar 2013] (NCBI Entrez Gene Database, 5029)
